Set: BRD-K55502647_N-(2-methoxyphenyl)-4,6-dimorpholino-1,3,5-triazin-2-amine hw-gc-act06_HA1E_24.0_h_10.0_um
Species: Homo sapiens
Database: Harmonizome dataset LINCS L1000 CMAP Signatures of Differentially Expressed Genes for Small Molecules
Set type: small molecule perturbation
Association: gene-small molecule associations by differential expression of gene following small molecule perturbation
Measurement: gene expression by L1000 assay

Increased expression (35):
1060P11.3, ACTA2, AHNAK2, APLP2, BTG1, CD24, CLDN3, COL3A1, DSP, EGFR, IFITM1, INAVA, LYZ, MARCKS, MICAL2, MYO1D, NEFL, OLFM4, PFKL, PID1, POMZP3, RPL37A, RPL38, RPS11, RPS4Y1,
S100A12, S100A7, S100A8, S100A9, SCGB1A1, SRC, TFAP2A, TPSAB1, TPSB2, TXNIP

Decreased expression (25):
SPON2, MAOB, ZBTB18, IRF4, SLC2A5, CXCL8, P3H2, MAGEA3, ZNF589, LOC100505650, TFRC, E2F2, ARPP19, PLK2, CA12, TGFBR2, RAD23B, ALCAM, PLCB1, BIN1, RFX5, OSBPL3, TNC, MYO5C, TMEM158
